# LJP006 MCF10A 24H-AS-605240-0.37

Organism: Homo sapiens
Source: Enrichr library LINCS L1000 Chem Pert
Set type: genes differentially expressed after treatment with a drug or compound
Resource: https://clue.io/

Up-regulated or higher (135):
- CYFIP2 (cytoplasmic FMR1 interacting protein 2)
- BTG1 (BTG anti-proliferation factor 1)
- IGFBP2 (insulin like growth factor binding protein 2)
- VPS51 (VPS51 subunit of GARP complex)
- SYNPO (synaptopodin)
- S100A14 (S100 calcium binding protein A14)
- CBLB (Cbl proto-oncogene B)
- TSC22D3 (TSC22 domain family member 3)
- TPM1 (tropomyosin 1)
- BLVRB (biliverdin reductase B)
- NQO1 (NAD(P)H quinone dehydrogenase 1)
- ROBO1 (roundabout guidance receptor 1)
- S100A9 (S100 calcium binding protein A9)
- SH3YL1 (SH3 and SYLF domain containing 1)
- SLC1A1 (solute carrier family 1 member 1)
- CTSD (cathepsin D)
- JAG1 (jagged canonical Notch ligand 1)
- LXN (latexin)
- SLC6A8 (solute carrier family 6 member 8)
- CRABP2 (cellular retinoic acid binding protein 2)
- GPNMB (glycoprotein nmb)
- AKR1C3 (aldo-keto reductase family 1 member C3)
- SELENOP (selenoprotein P)
- C14orf132 (chromosome 14 open reading frame 132)
- MAF (MAF bZIP transcription factor)
- TXNIP (thioredoxin interacting protein)
- OPTN (optineurin)
- TNS1 (tensin 1)
- SULT1A1 (sulfotransferase family 1A member 1)
- TCEAL4 (transcription elongation factor A like 4)
- KRT4 (keratin 4)
- SCNN1A (sodium channel epithelial 1 subunit alpha)
- S100A4 (S100 calcium binding protein A4)
- RARRES2 (retinoic acid receptor responder 2)
- FXYD3 (FXYD domain containing ion transport regulator 3)
- CFB (complement factor B)
- DDR1 (discoidin domain receptor tyrosine kinase 1)
- ID3 (inhibitor of DNA binding 3)
- C3 (complement C3)
- MVP (major vault protein)
- ASPN (asporin)
- RAB5B (RAB5B, member RAS oncogene family)
- SYBU (syntabulin)
- KRT6A (keratin 6A)
- MFAP5 (microfibril associated protein 5)
- PBX1 (PBX homeobox 1)
- GAS1 (growth arrest specific 1)
- KYNU (kynureninase)
- HPGD (15-hydroxyprostaglandin dehydrogenase)
- PERP (p53 apoptosis effector related to PMP22)
- NDRG1 (N-myc downstream regulated 1)
- ZBTB16 (zinc finger and BTB domain containing 16)
- NR2F2 (nuclear receptor subfamily 2 group F member 2)
- TBX2 (T-box transcription factor 2)
- PYCARD (PYD and CARD domain containing)
- ANXA4 (annexin A4)
- FBLN1 (fibulin 1)
- IL1B (interleukin 1 beta)
- COL4A5 (collagen type IV alpha 5 chain)
- TNFAIP3 (TNF alpha induced protein 3)
- CFD (complement factor D)
- MYL9 (myosin light chain 9)
- CLU (clusterin)
- KRT19 (keratin 19)
- AHNAK (AHNAK nucleoprotein)
- AKR1C1 (aldo-keto reductase family 1 member C1)
- RARRES1 (retinoic acid receptor responder 1)
- FILIP1L (filamin A interacting protein 1 like)
- GPX3 (glutathione peroxidase 3)
- S100A8 (S100 calcium binding protein A8)
- SPINT1 (serine peptidase inhibitor, Kunitz type 1)
- ISG15 (ISG15 ubiquitin like modifier)
- DEPP1 (DEPP autophagy regulator 1)
- KRT13 (keratin 13)
- NUPR1 (nuclear protein 1, transcriptional regulator)
- HCFC1R1 (host cell factor C1 regulator 1)
- YPEL5 (yippee like 5)
- CXADR (CXADR cell adhesion molecule)
- AOPEP (aminopeptidase O (putative))
- SLC24A3 (solute carrier family 24 member 3)
- PNRC1 (proline rich nuclear receptor coactivator 1)
- HMOX1 (heme oxygenase 1)
- SH3BGRL (SH3 domain binding glutamate rich protein like)
- SERPINF1 (serpin family F member 1)
- IFI27 (interferon alpha inducible protein 27)
- HSPB8 (heat shock protein family B (small) member 8)
- KLF4 (KLF transcription factor 4)
- TACC2 (transforming acidic coiled-coil containing protein 2)
- HSPB1 (heat shock protein family B (small) member 1)
- CYP4B1 (cytochrome P450 family 4 subfamily B member 1)
- SOD2 (superoxide dismutase 2)
- VPS13B (vacuolar protein sorting 13 homolog B)
- FHL1 (four and a half LIM domains 1)
- CSTA (cystatin A)
- ZNF185 (zinc finger protein 185 with LIM domain)
- ID1 (inhibitor of DNA binding 1)
- PPIC (peptidylprolyl isomerase C)
- DCN (decorin)
- PSME1 (proteasome activator subunit 1)
- TRIM16 (tripartite motif containing 16)
- SCGB1A1 (secretoglobin family 1A member 1)
- AKR1C2 (aldo-keto reductase family 1 member C2)
- AHNAK2 (AHNAK nucleoprotein 2)
- GLUL (glutamate-ammonia ligase)
- GATA3 (GATA binding protein 3)
- FAXDC2 (fatty acid hydroxylase domain containing 2)
- CD9 (CD9 molecule)
- MUC1 (mucin 1, cell surface associated)
- CAPN1 (calpain 1)
- LGALS3BP (galectin 3 binding protein)
- GSN (gelsolin)
- MEIS1 (Meis homeobox 1)
- TUBA1A (tubulin alpha 1a)
- DIAPH2 (diaphanous related formin 2)
- SLPI (secretory leukocyte peptidase inhibitor)
- GULP1 (GULP PTB domain containing engulfment adaptor 1)
- ZMIZ1 (zinc finger MIZ-type containing 1)
- TM7SF2 (transmembrane 7 superfamily member 2)
- SLC7A7 (solute carrier family 7 member 7)
- SERPINA3 (serpin family A member 3)
- CAP2 (cyclase associated actin cytoskeleton regulatory protein 2)
- RASSF2 (Ras association domain family member 2)
- ACKR3 (atypical chemokine receptor 3)
- IL1RN (interleukin 1 receptor antagonist)
- PPL (periplakin)
- TNXB (tenascin XB)
- OSR2 (odd-skipped related transciption factor 2)
- ADIRF (adipogenesis regulatory factor)
- EPHX1 (epoxide hydrolase 1)
- DES (desmin)
- TRIM29 (tripartite motif containing 29)
- VNN1 (vanin 1)
- MFAP4 (microfibril associated protein 4)
- TRIM22 (tripartite motif containing 22)
- LTBP1 (latent transforming growth factor beta binding protein 1)

Down-regulated or lower (92):
- FOSL1 (FOS like 1, AP-1 transcription factor subunit)
- IGF2BP3 (insulin like growth factor 2 mRNA binding protein 3)
- EGR2 (early growth response 2)
- NAV3 (neuron navigator 3)
- TACC3 (transforming acidic coiled-coil containing protein 3)
- BUB1 (BUB1 mitotic checkpoint serine/threonine kinase)
- LAMC2 (laminin subunit gamma 2)
- GTSE1 (G2 and S-phase expressed 1)
- ETV5 (ETS variant transcription factor 5)
- IER2 (immediate early response 2)
- MALL (mal, T cell differentiation protein like)
- USP1 (ubiquitin specific peptidase 1)
- IER3 (immediate early response 3)
- SPP1 (secreted phosphoprotein 1)
- DUSP2 (dual specificity phosphatase 2)
- DUSP4 (dual specificity phosphatase 4)
- SPRY4 (sprouty RTK signaling antagonist 4)
- CCND1 (cyclin D1)
- DDAH1 (dimethylarginine dimethylaminohydrolase 1)
- ARPC5L (actin related protein 2/3 complex subunit 5 like)
- TMEM158 (transmembrane protein 158)
- TYMS (thymidylate synthetase)
- MCM5 (minichromosome maintenance complex component 5)
- TFF3 (trefoil factor 3)
- GOLM1 (golgi membrane protein 1)
- MCM10 (minichromosome maintenance 10 replication initiation factor)
- NETO2 (neuropilin and tolloid like 2)
- HMGA2 (high mobility group AT-hook 2)
- SUV39H1 (SUV39H1 histone lysine methyltransferase)
- AURKA (aurora kinase A)
- STEAP1 (STEAP family member 1)
- COL4A2 (collagen type IV alpha 2 chain)
- CCNA2 (cyclin A2)
- ANO1 (anoctamin 1)
- SRGN (serglycin)
- SYNJ2 (synaptojanin 2)
- ETV1 (ETS variant transcription factor 1)
- DTL (denticleless E3 ubiquitin protein ligase adapter)
- ASPM (assembly factor for spindle microtubules)
- PHLDA2 (pleckstrin homology like domain family A member 2)
- TIPIN (TIMELESS interacting protein)
- MMP9 (matrix metallopeptidase 9)
- NCAPG (non-SMC condensin I complex subunit G)
- SPRY2 (sprouty RTK signaling antagonist 2)
- HMGA1 (high mobility group AT-hook 1)
- LIG1 (DNA ligase 1)
- DBF4 (DBF4-CDC7 kinase regulatory subunit)
- TOP2A (DNA topoisomerase II alpha)
- PMAIP1 (phorbol-12-myristate-13-acetate-induced protein 1)
- PLK1 (polo like kinase 1)
- WARS1 (tryptophanyl-tRNA synthetase 1)
- HBEGF (heparin binding EGF like growth factor)
- PRSS3 (serine protease 3)
- RAC2 (Rac family small GTPase 2)
- SCGB2A2 (secretoglobin family 2A member 2)
- HSPD1 (heat shock protein family D (Hsp60) member 1)
- LAMP5 (lysosome associated membrane protein 5)
- LBR (lamin B receptor)
- IGKV4-1 (immunoglobulin kappa variable 4-1)
- CEP170 (centrosomal protein 170)
- TFAM (transcription factor A, mitochondrial)
- TPX2 (TPX2 microtubule nucleation factor)
- STX1A (syntaxin 1A)
- KIF14 (kinesin family member 14)
- KIF18B (kinesin family member 18B)
- SERPINE2 (serpin family E member 2)
- SHCBP1 (SHC binding and spindle associated 1)
- PHLDA1 (pleckstrin homology like domain family A member 1)
- CCN1 (cellular communication network factor 1)
- FEN1 (flap structure-specific endonuclease 1)
- DONSON (DNA replication fork stabilization factor DONSON)
- CDC6 (cell division cycle 6)
- PSAT1 (phosphoserine aminotransferase 1)
- SFTPB (surfactant protein B)
- AURKB (aurora kinase B)
- CEP55 (centrosomal protein 55)
- DUSP6 (dual specificity phosphatase 6)
- MELK (maternal embryonic leucine zipper kinase)
- MYBL2 (MYB proto-oncogene like 2)
- FKBP11 (FKBP prolyl isomerase 11)
- GAL (galanin and GMAP prepropeptide)
- KIF20A (kinesin family member 20A)
- SATB2 (SATB homeobox 2)
- CDC45 (cell division cycle 45)
- FANCG (FA complementation group G)
- SPDL1 (spindle apparatus coiled-coil protein 1)
- EGR1 (early growth response 1)
- DUSP5 (dual specificity phosphatase 5)
- MCM4 (minichromosome maintenance complex component 4)
- MAD2L1 (mitotic arrest deficient 2 like 1)
- KCNJ15 (potassium inwardly rectifying channel subfamily J member 15)
- VIM (vimentin)
